Organism: Homo sapiens
Source: Enrichr library RNAseq Automatic GEO Signatures Human
Set type: genes differentially expressed between conditions of a GEO RNA-seq study

Up-regulated or higher (250):
ABAT, ABCB1, ABHD14A, ABTB2, ABTB3, ACHE, ADAMTS1, ADD3, AGTPBP1, AJAP1, AMH, ANK2, ANKRD34A, ANKRD6, APBB3, ARGLU1, ARHGAP20, ARHGAP26, ARHGAP36, ARL6, ARL6IP5, ARLN, ARPP21, ARSD, ASIC4,
ASL, ATP2B4, B3GNT9, BAZ2B, BBIP1, BEX1, BOLA2, BSCL2, C14orf119, C5orf15, CACNA1E, CALM1, CASTOR3P, CCL2, CCND1, CDK5, CELF2, CETN3, CHGB, CHRM3, CHTF8, CLSTN2, CLTCL1, CNIH2, CNKSR2,
CNTNAP5, COL3A1, COMMD3-BMI1, CRABP2, CREB5, CSRNP3, CTSF, CYBA, CYGB, CYP26B1, DACH1, DAPL1, DCLK3, DDAH1, DGCR6L, DHRS3, DKK1, DKK2, DKK3, DLG2, DPM3, DUSP23, DUSP6, ELFN1, ENPP2,
ERV3-1, EVC, FAM163A, FAM43A, FCGR2A, FGF1, FGF14, FGFR1, FKBP1B, FNDC4, FRMD4A, FZD7, GALNT6, GBA1, GDF10, GNG3, GRIK2, GRIK4, H2AC12, H2AC14, H2BC3, H2BC8, HDX, HGSNAT, HINT3,
HIVEP2, HMGN3, HOXD9, HS3ST2, HS6ST2, IFI27L2, IFI6, IFTAP, IQCN, ITGA1, JAKMIP1, KIF5A, KIFC2, KLF11, KLHL13, LAMTOR4, LGALS1, LHFPL2, LIMD2, LLNLF-187D8.1, LMNTD2, LPCAT1, LRATD1, MARCHF4, MATCAP1,
MCRIP1, METRN, METTL23, MGAT5, MLF2, MMP15, MOAP1, MPPED2, MT-ND3, MTATP6P1, MTRNR2L6, MTRNR2L8, MTURN, MYO1C, NBL1, NCAM2, NCOA7, NDRG1, NDRG4, NDUFB3, NEFM, NLGN3, NLRP1, NOS1, NR2F1,
NRXN1, NSFP1, NTNG2, NTRK2, PACSIN3, PCSK1N, PDZD11, PDZRN3, PHACTR2, PLLP, POMGNT1, PPP1R3B, PPP2R5B, PRCD, PRH1-PRR4, PRSS12, PTPRH, RAB27B, RAB30, RAB3C, RAB4B, RAMP1, RARB, RASL10B, RELL2,
RET, REV3L, RFTN1, RGL2, RGS2, RHOC, RND2, ROGDI, RP1-34B20.21, RP11-599B13.6, RP5-1187M17.10, RPS28P7, RPS6KL1, SACK1A, SCD, SCG2, SCN9A, SEPTIN6, SERPING1, SGSM3, SH2D3C, SHC2, SHISA4, SIAE, SIPA1,
SLC22A17, SLC25A1, SLC4A8, SLC67A1, SLIT1, SNCAIP, SORBS2, SPATS2L, SPRN, SRGAP3, SRP9, STAG3, SULF2, SV2C, SYNGR3, SYNPO2, SYP, SYT11, SYT9, TCEAL7, TCEAL9, TES, TESK1, TM7SF2, TMEM130,
TMEM151A, TNFAIP1, TNFRSF19, TNR, TNS3, TP53INP2, TPPP3, TRIL, TSHZ3, TSPAN7, TSPOAP1, TUBB2A, TXNIP, UQCR11, VCAN, VWA5B2, WDR74, XYLT1, ZKSCAN7, ZNF354B, ZNF428, ZNF521, ZNF608, ZNF862, ZNF883

Down-regulated or lower (250):
MTND2P28, MTA1, PCBP1, ARL8A, XPOT, HSP90B1, PER2, SMNDC1, GABARAP, EIF3D, IPO4, RAVER2, BCL11A, YY1AP1, SLC7A11, EFNB2, RPL13, ATIC, PHACTR1, SESN2, ACTG1, DDIT4, MAP3K1, PRR36, AARS1,
ERP29, PCBP2, PSMD11, SLC25A5, FAT3, LDHA, MTHFD1L, RPS6, GNRHR2, PRKDC, CALR, LIMCH1, EIF2B2, AKNA, KDM1A, ITPR1, ECPAS, CNTN4, HERPUD1, IGF2, THSD7A, SDF2L1, PDIA6, CEBPB, PPP1R15B,
ID2, ACTN2, FAM222A, KHDRBS3, RTL5, RPS17, ELOA, PHB2, BANF1, SARS1, RSL1D1, MTHFD2, CHD1L, CACNA1G, EIF5, FIGN, RPS5, YARS1, CS, COBLL1, AK5, FAT1, KPNA4, SLC3A2, FGF23,
LARP4B, MARCKS, GATA3, SIX3, RPS21, FEV, PRKCA, IFRD1, SYVN1, PER1, ZFPM1, SHMT2, RPL12, PRR16, SLC7A1, SDC2, RPS2, ZBED4, XBP1, LMNB1, TJP2, UBE2V1, HSPA5, ARSJ, IGFBP5,
RTL1, RPS3, CNTNAP2, ANP32B, NELL2, GRM8, PTTG1, RPS8, SLC35F2, HNRNPL, TWIST1, EIF4EBP1, IRF2BP1, UBE2QL1, COX4I1, UNC5B, RAN, RAD23A, NOP53, ACTB, H2AC7, TEF, WARS1, EVL, ISOC1,
RBM15, NPM1P40, MANF, RP11-298I3.5, RELA, RPL15, EIF1, MSI1, RNF214, SART1, CIART, EIF3F, CTD-2369P2.12, KDELR1, PLK1, SEMA3C, PHGDH, DPP9, LRRN3, CUTA, GARS1, RNF10, UBE2E2, UNC5D, C1QBP,
PABPC1, HNRNPC, ELAVL1, RPS18, TP53BP2, SCAF8, PSD3, NR1D1, CACHD1, CNTN1, ASNS, DDR2, PPRC1, SF3A1, RPL18A, ID3, NYAP2, NFIX, TBX2, RPS4X, DAZAP1, HYPK, RAC1, TPX2, EEF1A1P5,
ZNF423, SRRM1, WASF2, ZNF385A, RPL30, PEG10, COL6A3, RPS28, ARC, KAT7, LUC7L2, RPL35, CDC20, SF1, BRD4, CSNK2A2, ATF4, RP11-325O24.5, STC2, GATAD2A, MLXIP, NFKBIA, PABPC4, BCL7B, NRCAM,
FLNA, RPS23, EIF2A, SAMD11, ZNF804A, RPS3A, CSNK2B, SLC7A5, RORB, ZNF48, ZMAT3, B3GALT1, PDSS1, SETD1A, RPSA, SSRP1, PTEN, PDIA4, NELL1, ENO1, RPLP1, AC079250.1, PTPN13, YBX1, GAREM1,
HYOU1, RPS26, EIF3C, SRRM2, RPS16, ID1, TNC, KRT10, EFNA5, RPL31, RAB1A, TBX3, CHAC1, PLP2, APEX1, CERS2, LYN, TP53, CMIP, ASCL1, DNAJC3, EIF4B, HASPIN, PPP2R2A, DLGAP4

Gene set: Enhances Zika Neuronal Brain GSE121534 1
Study: GSE121534
